# MCF7 ALISERTIB 10UM 24H

Organism: Homo sapiens
Source: Enrichr library Sciplex Drug Perturbation Signatures 2025
Set type: genes differentially expressed after treatment with a drug or compound
Resource: https://jaspar.elixir.no/

Up-regulated or higher (499):
AATF, ABCA12, ABCC5, ABHD17B, ABHD2, ABI1, ABLIM1, ABTB2, ACBD3, ACER2, ACTG1, ACTN1, ACTN4, ACVR1B, ADAM10, ADGRG6, AFF4, AFTPH, AGAP1, AGO2, ALCAM, ALG13, ANK3, ANKRD17, ANKRD44,
ANXA4, ARFGEF2, ARHGAP12, ARHGAP26, ARID4B, ARIH1, ARL6IP1, ARL8B, ARSD, ATAD2B, ATG13, ATOSA, ATP2B1, ATP5F1C, ATP6V1G1, ATP9A, ATRNL1, ATXN1, ATXN2, ATXN3, AVL9, BAG1, BASP1, BAZ1A, BCAS1,
BCAS3, BCKDHB, BCL2L11, BMPR1B, BRD10, BTBD9, BTN3A3, CALCR, CALR, CAMK1D, CAPN8, CAPNS1, CASTOR2, CASZ1, CBFA2T2, CBFB, CCDC122, CCDC125, CCDC170, CCDC186, CD24, CD2AP, CD55, CDK13, CDK19,
CDPF1, CDYL2, CELSR2, CEMIP2, CEP350, CFDP1, CLDN3, CLDN4, CLIC4, CLU, CNKSR3, CNNM2, COBL, COBLL1, COL5A1, COPA, COX6A1, COX6C, CPEB2, CPT1A, CRACD, CST3, CTNNB1, CUL3, CUX1,
CYB561, CYRIB, DAAM1, DCDC2, DCTN5, DDX17, DEPTOR, DIP2C, DNAJB6, DNM2, DOCK1, DOCK4, DSCAM, DSPP, DST, DTNA, DUSP16, EEF1A2, EEIG2, EGR1, EIF1, EIF2AK3, EIF3H, ELAPOR1, ELOVL7,
EMCN, ERBB4, ERC1, ERC2, ERI3, ERRFI1, ESYT2, EXOC1, EXOC4, EXOC6, EXOC6B, FAM107B, FAM174B, FBXW4, FCHO2, FERMT2, FGF12, FGF13, FHIP2A, FKBP8, FLNB, FNBP4, FNDC3B, FOXK1, FOXO1,
FOXO3, FOXP1, FREM2, FTH1, FTL, FXYD3, GALNT15, GCC2, GIGYF2, GLCCI1, GLRA3, GNAI2, GNAI3, GNS, GOLGA2, GOLM2, GOLPH3, GPRC5A, GREB1, GRINA, GRN, GSE1, H2AC6, H3-3B, HDAC2,
HDLBP, HPRT1, HS3ST3A1, HSP90AB1, HSPA4, HSPB1, IBTK, IER5L, IGF1R, IGFBP4, IGSF1, INPP4B, INSR, IP6K1, IQCN, IQSEC1, IRS1, IST1, ITM2B, ITPKC, JAK2, JMJD1C, JUP, KDM5A, KDM5B,
KHSRP, KIAA0513, KIF13A, KLF6, KLHL18, KLHL5, KLK11, KMT2C, KRT10, KRT80, KSR2, LATS2, LCOR, LCORL, LGALS3, LMNA, LNX2, LOC102724023, LONP2, LONRF2, LPGAT1, LRBA, LRRFIP1, LTBP1, LTBR,
MAML3, MAP3K9, MAP4K3, MAP7, MARK3, MBTPS1, MDK, MDM2, MED15, MICU1, MINDY2, MLPH, MMAB, MOB1A, MOSPD1, MPZ, MRPL13, MRPS18B, MTERF4, MUC1, MYADM, MYL12A, MYL6, MYO16, MYO6,
MYO9B, N4BP2L2, N4BP3, NAV1, NDUFAF6, NEDD4L, NEDD9, NEK7, NFE2L2, NHERF1, NIBAN2, NIN, NINJ1, NOL8, NONO, NOS1AP, NR3C1, NSMCE1, NT5C2, NUCB2, NUFIP2, NUP54, NXNL2, OAZ1, OBSL1,
OPHN1, OST4, OTUB1, P2RX4, PACS1, PAPSS2, PAWR, PBX1, PCSK1N, PDE8A, PDLIM5, PERP, PEX7, PHB2, PHF20L1, PHLDA3, PHPT1, PIGL, PIGM, PIGU, PLEC, PLPP3, PNPLA8, POTEF, PPDPF,
PPM1D, PPM1G, PPP2R2C, PPP3CA, PREX1, PRKX, PRPF3, PSMD5, PSME4, PTEN, PTPRE, PTPRF, PTPRK, PTTG1IP, QRICH1, RAB11FIP1, RAB1A, RAB31, RAB3IP, RAB5A, RAB6A, RAB7A, RACK1, RAPGEF2, RBCK1,
RBM47, RGS22, RGS6, RHPN2, RICTOR, RMND5B, RNASE12, RNF130, RNF149, RNF223, RNGTT, RPAP2, RPL10A, RPL12, RPL13A, RPL14, RPL15, RPL18, RPL18A, RPL19, RPL23, RPL26, RPL27A, RPL28, RPL29,
RPL30, RPL31, RPL36AL, RPL37, RPL37A, RPL38, RPL39, RPL4, RPLP0, RPS10, RPS11, RPS15, RPS16, RPS18, RPS20, RPS21, RPS24, RPS28, RPS29, RPS3A, RPS4X, RPS5, RPS6KA5, RPS8, RPS9,
RUNX1, SAMD12, SAMD8, SCAMP1, SCAP, SCD5, SEC24D, SERINC5, SF3B5, SFTPA2, SGCG, SGMS1, SH3BP5, SHLD2, SLC12A2, SLC22A23, SLC25A1, SLC26A2, SLC38A2, SLC3A2, SLC7A2, SLC7A6, SLC9A7, SLCO3A1, SMAD3,
SMIM14, SNX9, SPAG9, SPATS2L, SPIDR, SPINT1, SPNS1, SPTSSB, SQSTM1, SRGAP1, SRPK2, ST8SIA4, STARD13, STAT3, STC2, STK38, STK38L, STK39, STK40, STMN1, STOX2, STX16, SUMF2, SVIL, SYT10,
SYTL2, TACC2, TAOK3, TAPBP, TASOR2, TBL1XR1, TESK2, TFF1, TFF3, THOC7, TMED8, TMEM120B, TMEM131L, TMEM150C, TMEM41B, TMOD3, TNFRSF21, TNRC18, TOB1, TPM1, TPM4, TRIM33, TRIM56, TRIO, TRPC4AP,
TSC22D1, TSG101, TTC6, TUBA1A, TYW1B, UBA52, UBAP2, UBE2B, UBE2D2, UBE2D3, UBE2H, UBE3C, UBN1, UBR4, UGDH, UIMC1, ULK1, USP15, USP24, USP25, USP3, USP7, UTP14A, VCL, VGLL4,
WDR20, WDR26, WDR37, WDR59, WIPF1, WIPI1, WSB1, WWC3, XBP1, XIAP, XPC, XPO1, YWHAZ, ZBTB10, ZCCHC7, ZFAND3, ZKSCAN1, ZMIZ2, ZMYM5, ZNF217, ZNF292, ZNF644, ZSWIM6, ZZZ3

Down-regulated or lower (496):
ABAT, ABCC3, ACSL3, ADAMTS19, ADCY1, ADNP, AGO3, AGR2, AKAP9, AMZ1, ANKFY1, ANKRD11, ANKS1B, AP1G1, APRT, ARFGEF1, ARHGAP17, ARHGAP24, ARHGAP32, ARHGAP35, ARHGAP44, ARHGEF9, ARID1A, ARL15, ARPC4-TTLL3,
ARTN, ASAP1, ASH1L, ASPM, ASXL1, ATAD2, ATIC, ATP1A4, ATXN10, AUTS2, BANP, BAZ1B, BCAP31, BCL2, BCLAF1, BIRC6, BLM, BMP7, BPTF, BRCA1, BRCA2, BRI3BP, BRIP1, BRWD1, BSG,
BTBD7, CACNG4, CADM1, CADPS2, CANX, CAV1, CBL, CBX5, CCDC47, CCND1, CCNF, CCNT1, CCT2, CCT3, CD276, CDK4, CDK5RAP2, CDKAL1, CDR2, CDV3, CELSR1, CENPF, CENPP, CEP128, CHCHD3,
CHD4, CHD8, CHLSN, CHRNA5, CKAP5, CLASP1, CLASP2, CLN6, CLNS1A, CLSTN2, CLTC, CMC2, CMTM4, CNNM4, COG4, CRYBG1, CSE1L, CSNK2A2, CUEDC1, CUL5, DDAH1, DDHD1, DDX27, DDX56, DDX6,
DENND4C, DHCR24, DHDDS, DHTKD1, DHX32, DHX9, DIAPH1, DIAPH3, DIDO1, DLC1, DLG1, DLGAP3, DNAJC1, DNASE2, DNMT1, DNMT3A, DOP1B, DPY30, DPYD, DSTYK, DTNB, EHBP1, EIF3B, EIF3E, EIF4G1,
EIF4G3, ELOF1, ELOVL6, EMC3, EMP2, EMSY, ENOSF1, EPCAM, EPHA6, EPS15L1, ESR1, ESRP1, EVL, EZH2, FAF1, FAF2, FAM234A, FANCA, FANCD2, FANCI, FANCM, FARS2, FBXO42, FCHSD2, FDPS,
FLNA, FOCAD, GALNT6, GANAB, GAPDH, GAPVD1, GATA3, GDI2, GFRA1, GINS1, GMDS, GNAS, GNGT1, GNPNAT1, GPATCH2, GPC6, GRB2, GRHL2, GRTP1, GTF2IRD1, GYS1, H2AX, H4C3, HCFC1, HEATR6,
HECW2, HELLS, HERC2, HIBCH, HM13, HMGB1, HMGN1, HNRNPA2B1, HP1BP3, HSP90AA1, HSPA9, HUWE1, IFNAR1, ILF3, IMMP2L, INTS2, IQANK1, IQGAP1, ITPRID2, KANK2, KAT6B, KCTD1, KCTD13, KDELR2, KDM2A,
KDM3B, KIAA0586, KIF20B, KIF4A, KMT2A, KNTC1, KPNB1, KRT18, LARGE1, LARP4B, LDHA, LDLRAD3, LDLRAD4, LGALS3BP, LIMS1, LLGL2, LMNB1, LMX1B, LNPK, LRCH1, LRIG1, LRMDA, LRP1B, LRP8, LSM14A,
LUZP1, LY6E, MACROD2, MAGI3, MALRD1, MAP3K2, MAP3K20, MAPKAP1, MAST4, MBD5, MCM3, MCM4, MCMBP, MCU, MECOM, MED13, MESD, MICU2, MIS18BP1, MKI67, MLEC, MMP16, MPP2, MPP3, MRTFB,
MSI2, MTHFD1, MUSK, MYO5C, NALF1, NAP1L4, NCAM2, NCAPG2, NCOA3, NECAB1, NEDD8, NF1, NHSL1, NIPBL, NOL11, NOP58, NPAS3, NPDC1, NR2F2, NR6A1, NRCAM, NRG3, NRIP1, NSD1, NSD2,
NSMCE2, NT5C3A, NUCKS1, NUDC, NUMB, NUP155, NUP160, NUTF2, NVL, OIP5, OVOL2, PACSIN2, PARD6B, PATJ, PBX3, PCDH7, PCNT, PCNX1, PCNX2, PDIA6, PDS5A, PDS5B, PDXK, PFN1, PHB1,
PHKB, PHYKPL, PIEZO1, PIP4K2A, PITPNC1, PKM, PLCB4, PLCXD3, PLEKHA7, PLOD2, PLXDC2, PLXNA4, PMEPA1, POLE2, PPFIA1, PPP1CA, PPP2R5C, PPP2R5E, PPP6R2, PRC1, PRIM2, PRKCA, PRKCE, PRKDC, PRLR,
PROC, PRR12, PRRC2B, PRRC2C, PRUNE1, PSMB7, PSMC5, PSMD1, PSMD2, PSMD6, PTBP3, PTK2, PTP4A2, PTPN1, QSER1, R3HDM1, RAB14, RABEP1, RABGAP1L, RAD51B, RAD51C, RANBP17, RAPH1, RBL1, RBM15,
RBM26, RBM39, RBM8A, RBMS1, RBPMS, RCOR1, RDX, REV3L, RHOBTB3, RNASE3, RNASE7, RNF13, RNF213, RNF24, RPLP1, RPRD2, RPS2, RRM1, RRM2, RSF1, RSRC1, RSRC2, RTN3, RTN4RL1, S100A10,
SCAF11, SCARB1, SCCPDH, SCRN1, SDCCAG8, SECISBP2, SEMA3C, SEPTIN9, SF3B3, SFXN5, SH3D19, SIDT1, SIPA1L3, SKA2, SLC1A5, SLC25A21, SLC35B4, SLC44A1, SLC4A10, SLC9A1, SMAD5, SMARCC1, SMCHD1, SMIM44, SMYD3,
SNRPA, SNX13, SOS1, SPATS2, SPOP, SPRED2, SQLE, SRRM2, SRSF4, SS18, STIL, STRN3, SULF2, SUPT6H, SYNE2, SZRD1, TAC4, TAF15, TANC2, TAOK1, TASP1, TBC1D5, TCF20, TCF7L2, TDP1,
TEAD1, TET2, THBS1, THOC2, THRAP3, THRB, THSD4, TIAM1, TJP1, TM2D1, TMCC1, TMEM164, TMEM64, TMPO, TNPO2, TNRC6A, TOP1, TOP6BL, TOR1AIP2, TPI1, TPX2, TRAP1, TRAPPC9, TRERF1, TRIM24,
TRIM25, TRIM27, TRIM37, TRPS1, TRRAP, TTC17, TTF2, TUBA1B, UACA, UBE2K, UBE2O, UBE2R2, UBTF, UBXN2A, UNK, USP32, USP37, UTP20, VAV2, VKORC1, VKORC1L1, VMP1, VPS13B, VPS35, VPS51,
VPS72, VRK1, VTI1A, WAPL, WDR45, WDR62, WDR70, WNK1, WWOX, XRCC5, XRCC6, YWHAE, ZC3H14, ZFHX3, ZHX3, ZMYND11, ZMYND8, ZNF609, ZNF638, ZNF652, ZRANB3
